Gene list: CPC019 HCC515 6H-BRD-K06592610-10.0
Species: Homo sapiens
Database: Enrichr library LINCS L1000 Chem Pert
Set type: genes differentially expressed after treatment with a drug or compound
Resource: https://clue.io/

Up-regulated or higher (45):
AHCYL2, AOX1, AQP9, ARHGAP33, ASPN, ATF5, ATXN10, BAZ2A, BRD3OS, CAPN1, CAPRIN1, CCND2, CDC40, DHX38, DNMT1, DOCK6, DTNA, FAM149B1, FMO5, FZR1, HAVCR1, HBB, IFT81, IL2RB, IREB2,
IRF1, KCNQ2, MARS1, MSX1, NOTCH2, NPM1, PIGF, POU4F2, PRPF18, PTPN21, PTPRF, RAD50, RB1, SFRP1, STAU1, TBC1D1, TM4SF1, XK, ZNF821, ZNF83

Down-regulated or lower (48):
- HEG1 (heart development protein with EGF like domains 1)
- ABCC6 (ATP binding cassette subfamily C member 6)
- ACSF2 (acyl-CoA synthetase family member 2)
- ZNF787 (zinc finger protein 787)
- CETN1 (centrin 1)
- OPRM1 (opioid receptor mu 1)
- ZNHIT6 (zinc finger HIT-type containing 6)
- FXR1 (FMR1 autosomal homolog 1)
- ATF7IP (activating transcription factor 7 interacting protein)
- ABCF3 (ATP binding cassette subfamily F member 3)
- CASP2 (caspase 2)
- ATP2C1 (ATPase secretory pathway Ca2+ transporting 1)
- CENPS (centromere protein S)
- ASIC2 (acid sensing ion channel subunit 2)
- ALMS1 (ALMS1 centrosome and basal body associated protein)
- CCL19 (C-C motif chemokine ligand 19)
- ARG2 (arginase 2)
- ATP2B2 (ATPase plasma membrane Ca2+ transporting 2)
- RREB1 (ras responsive element binding protein 1)
- ZNHIT3 (zinc finger HIT-type containing 3)
- CCDC33 (coiled-coil domain containing 33)
- SLC26A1 (solute carrier family 26 member 1)
- TBPL1 (TATA-box binding protein like 1)
- CCDC40 (coiled-coil domain 40 molecular ruler complex subunit)
- ITGAE (integrin subunit alpha E)
- FOS (Fos proto-oncogene, AP-1 transcription factor subunit)
- CASKIN2 (CASK interacting protein 2)
- CBL (Cbl proto-oncogene)
- ACO2 (aconitase 2)
- FCGR1A (Fc gamma receptor Ia)
- GUCY2C (guanylate cyclase 2C)
- GAPDH (glyceraldehyde-3-phosphate dehydrogenase)
- ATXN1 (ataxin 1)
- JPT2 (Jupiter microtubule associated homolog 2)
- ZNF79 (zinc finger protein 79)
- TMT1A (thiol methyltransferase 1A)
- ACSBG1 (acyl-CoA synthetase bubblegum family member 1)
- EXO5 (exonuclease 5)
- CNKSR1 (connector enhancer of kinase suppressor of Ras 1)
- BCL2L1 (BCL2 like 1)
- DRD3 (dopamine receptor D3)
- TIMELESS (timeless circadian regulator)
- ADAM18 (ADAM metallopeptidase domain 18)
- LAMB4 (laminin subunit beta 4)
- OLFML2B (olfactomedin like 2B)
- CSTF1 (cleavage stimulation factor subunit 1)
- CRNN (cornulin)
- F11R (F11 receptor)
